# CPC006 SW480 6H-tyrphostin ag 1478-56.78

Organism: Homo sapiens
Source: Enrichr library LINCS L1000 Chem Pert
Set type: genes differentially expressed after treatment with a drug or compound
Resource: https://clue.io/

Up-regulated or higher (72):
ELP4, CLIP1, RFC2, FBXO9, ABR, LYRM1, CRTC1, CHRNG, DNASE2, C5, COL2A1, EI24, AP1S1, AAMDC, CHN2, CPED1, HEMK1, IGFALS, IGF2R, CMPK1, C3, ANKRA2, CCL25, CCND2, SOS2,
IL13RA1, AFF1, RRN3, SLC19A4P, LEPR, RAD50, ALDH6A1, CRB1, TRIM13, AGPAT5, PHC1, EDA, GRID2, CLTA, EID1, PROM1, ANP32A, UBQLN2, NPRL3, ASRGL1, SLC27A3, NTRK2, BCR, DDR2, FRS2,
ADH5, NFKBIE, TAF1D, GNAI3, CDH3, NOTCH1, AKR1C1, CCNB1, BNC2, CDHR1, ELMO2, CPNE6, CYP2W1, PDIA5, IFNA21, AKR1C2, ACRV1, CD33, UBE3C, EPB41L1, CD44, CYLD

Down-regulated or lower (62):
- AAK1 (AP2 associated kinase 1)
- ACVR1B (activin A receptor type 1B)
- ADAMTS7 (ADAM metallopeptidase with thrombospondin type 1 motif 7)
- AGXT (alanine--glyoxylate aminotransferase)
- ALOX5AP (arachidonate 5-lipoxygenase activating protein)
- ALPG (alkaline phosphatase, germ cell)
- AMN (amnion associated transmembrane protein)
- AOX1 (aldehyde oxidase 1)
- ASPN (asporin)
- ATG9A (autophagy related 9A)
- B4GALT4 (beta-1,4-galactosyltransferase 4)
- BAD (BCL2 associated agonist of cell death)
- BBS4 (Bardet-Biedl syndrome 4)
- BCKDHB (branched chain keto acid dehydrogenase E1 subunit beta)
- BOP1 (BOP1 ribosomal biogenesis factor)
- C2CD2 (C2 calcium dependent domain containing 2)
- CAPRIN1 (cell cycle associated protein 1)
- CCDC88A (coiled-coil and HOOK domain protein 88A)
- CCHCR1 (coiled-coil alpha-helical rod protein 1)
- CD4 (CD4 molecule)
- CD7 (CD7 molecule)
- CDC16 (cell division cycle 16)
- CDK10 (cyclin dependent kinase 10)
- CLN3 (CLN3 lysosomal/endosomal transmembrane protein, battenin)
- CREBZF (CREB/ATF bZIP transcription factor)
- DDX17 (DEAD-box helicase 17)
- DIP2A (DIP2 acetate--CoA ligase A)
- DMPK (DM1 protein kinase)
- DNMT1 (DNA methyltransferase 1)
- DNTTIP2 (deoxynucleotidyltransferase terminal interacting protein 2)
- DTNB (dystrobrevin beta)
- EED (embryonic ectoderm development)
- EIF4B (eukaryotic translation initiation factor 4B)
- EPS8 (EGFR pathway substrate 8, signaling adaptor)
- FAM149B1 (family with sequence similarity 149 member B1)
- FH (fumarate hydratase)
- GAR1 (GAR1 ribonucleoprotein)
- HSPH1 (heat shock protein family H (Hsp110) member 1)
- IKBKE (inhibitor of nuclear factor kappa B kinase subunit epsilon)
- IL16 (interleukin 16)
- ITGB5 (integrin subunit beta 5)
- ITGB6 (integrin subunit beta 6)
- JADE2 (jade family PHD finger 2)
- KRIT1 (KRIT1 ankyrin repeat containing)
- KRT31 (keratin 31)
- LPGAT1 (lysophosphatidylglycerol acyltransferase 1)
- MAN2B1 (mannosidase alpha class 2B member 1)
- MELK (maternal embryonic leucine zipper kinase)
- MYCBP2 (MYC binding protein 2)
- NCK2 (NCK adaptor protein 2)
- NPY (neuropeptide Y)
- NRG1 (neuregulin 1)
- NRP2 (neuropilin 2)
- OTUB1 (OTU deubiquitinase, ubiquitin aldehyde binding 1)
- PUS7L (pseudouridine synthase 7 like)
- RANBP3 (RAN binding protein 3)
- RUVBL1 (RuvB like AAA ATPase 1)
- SFRP1 (secreted frizzled related protein 1)
- SGF29 (SAGA complex associated factor 29)
- STX1A (syntaxin 1A)
- TNFRSF9 (TNF receptor superfamily member 9)
- URI1 (URI1 prefoldin like chaperone)
